Organism: Mus musculus
Source: BioGRID ORCS
Library: CRISPRn targeted mouse library (Liu, 2020) (CRISPRn, knockout, Cas9)
Format: Pool, negative selection
Genes scored: 566
Analysis: MaGeCK
Hit criterion: Score.1 (p-Value) < 0.05 AND Score.2 (FDR) < 0.05
Study: Liu X (2020), PMID 32355287

Hits (52):
- Rpa1 (replication protein A1): p-Value 4.96e-06
- Pola1 (polymerase (DNA directed), alpha 1): p-Value 4.96e-06
- Pold1 (polymerase (DNA directed), delta 1, catalytic subunit): p-Value 4.96e-06
- Snrpe (small nuclear ribonucleoprotein E): p-Value 4.96e-06
- Supt6 (SPT6, histone chaperone and transcription elongation factor): p-Value 4.96e-06
- Rps3 (ribosomal protein S3): p-Value 7.44e-05
- Pcna (proliferating cell nuclear antigen): p-Value 9.43e-05
- Ptprc (protein tyrosine phosphatase receptor type C): p-Value 9.43e-05
- Ddb1 (damage specific DNA binding protein 1): p-Value 0.000144
- Ruvbl2 (RuvB-like AAA ATPase 2): p-Value 0.000144
- Rpl13a (ribosomal protein L13A): p-Value 0.000144
- Ascc3 (activating signal cointegrator 1 complex subunit 3): p-Value 0.000154
- Kat5 (K(lysine) acetyltransferase 5): p-Value 0.000154
- Ywhae (tyrosine 3-monooxygenase/tryptophan 5-monooxygenase activation protein, epsilon polypeptide): p-Value 0.000184
- Tonsl (tonsoku-like, DNA repair protein): p-Value 0.000194
- Rad50 (RAD50 double strand break repair protein): p-Value 0.000253
- Smc1a (structural maintenance of chromosomes 1A): p-Value 0.000273
- Tbca (tubulin cofactor A): p-Value 0.000283
- Gins2 (GINS complex subunit 2): p-Value 0.000432
- Epc2 (enhancer of polycomb homolog 2): p-Value 0.000442
- Lars1 (leucyl-tRNA synthetase 1): p-Value 0.000561
- Rad23b (RAD23 homolog B, nucleotide excision repair protein): p-Value 0.000591
- LTO1 (ABCE maturation factor): p-Value 0.00066
- Gins4 (GINS complex subunit 4): p-Value 0.00072
- Uvrag (UV radiation resistance associated gene): p-Value 0.000799
- Ticrr (TOPBP1-interacting checkpoint and replication regulator): p-Value 0.000829
- Atr (ataxia telangiectasia and Rad3 related): p-Value 0.000928
- Pole2 (polymerase (DNA directed), epsilon 2 (p59 subunit)): p-Value 0.000948
- Polg2 (polymerase (DNA directed), gamma 2, accessory subunit): p-Value 0.000958
- Exosc6 (exosome component 6): p-Value 0.00106
- Vcp (valosin containing protein): p-Value 0.00107
- Sf3b3 (splicing factor 3b, subunit 3): p-Value 0.00113
- Chaf1b (chromatin assembly factor 1, subunit B): p-Value 0.00134
- Mad2l2 (MAD2 mitotic arrest deficient-like 2): p-Value 0.00179
- Fen1 (flap structure specific endonuclease 1): p-Value 0.0019
- Rad9a (RAD9 checkpoint clamp component A): p-Value 0.00198
- Rpa3 (replication protein A3): p-Value 0.00201
- Dclre1b (DNA cross-link repair 1B): p-Value 0.00224
- Gtf2h2 (general transcription factor II H, polypeptide 2): p-Value 0.00237
- Trrap (transformation/transcription domain-associated protein): p-Value 0.0026
- Trim28 (tripartite motif-containing 28): p-Value 0.00262
- Rnaseh2a (ribonuclease H2, large subunit): p-Value 0.00295
- Rad21 (RAD21 cohesin complex component): p-Value 0.00317
- Tfrc (transferrin receptor): p-Value 0.00362
- Wdr48 (WD repeat domain 48): p-Value 0.00384
- Hinfp (histone H4 transcription factor): p-Value 0.0039
- Upf1 (UPF1 RNA helicase and ATPase): p-Value 0.00402
- Hspd1 (heat shock protein 1 (chaperonin)): p-Value 0.00407
- Psmd14 (proteasome (prosome, macropain) 26S subunit, non-ATPase, 14): p-Value 0.00428
- Ddx11 (DEAD/H box helicase 11): p-Value 0.00429
- Atm (ataxia telangiectasia mutated): p-Value 0.00438
- Rtel1 (regulator of telomere elongation helicase 1): p-Value 0.00446

Screen: Decreased resistance to drug in CH12F3, KU-57788 0.5 µM
The authors combined chemical screens using 36 DNA-damaging compounds with targeted CRISPR knockout screens focused on 414 DNA repair genes in the mouse CH12F3 lymphoma cell line.
Cells: CH12F3 (Lymphoma Cell Line)
Setup: Drug Exposure, 12 Days, KU-57788 0.5 µM
Phenotype: response to chemicals
